A549 RAMELTEON 10UM 24H
Homo sapiens, Enrichr library Sciplex Drug Perturbation Signatures 2025

Set type: genes differentially expressed after treatment with a drug or compound
Resource: https://jaspar.elixir.no/

Up-regulated or higher (500):
TMCC1, CORO1B, CLIP1, TUBA1C, PIGN, PPP2R2A, ATP13A3, NARS2, FOCAD, CTCF, DENR, WASF2, ZCCHC2, RNF115, WDR35, FZR1, UBE2N, GCLM, PRKDC, NIPA1, SF3B4, ZNRF3, AKR1B10, HP1BP3, TMEM223,
SCN8A, L3HYPDH, AP4E1, MFGE8, BICD1, RTN3, TBC1D2B, SPTAN1, ALDH3A1, FUBP3, ANXA1, USP13, ELOVL5, SPG7, MZF1, SIRT2, BAZ2A, FDPS, AP2S1, VPS25, CUL3, SLC25A17, SEC23IP, NUDT5, RPS2,
ZNF274, TPM2, GSTP1, PHGDH, PITX1, GPX2, CLSTN1, BAZ2B, CAPZA1, NRIP1, TBC1D4, CDKAL1, EPS8, RRBP1, KRT81, PDE4B, PICALM, CMIP, EPB41L4A, SELENOS, MACROD2, RPL13A, GNA12, ANO10, SSR3,
SARAF, BUD23, WWC1, H3-3B, SRSF4, PPP1R12A, VTI1A, SLC25A24, PEX26, DSPP, XPR1, CD24, INTS6, MSRA, MINDY2, HMGCS1, DST, GCLC, CLTC, ZNHIT1, AKR1C2, HOOK3, PIK3CB, PMEPA1, MEGF9,
GCFC2, RORA, LRBA, UQCC1, SEPTIN7, WNT7B, SDK2, ENO1, CDK12, ANP32A, GABRB3, CAB39, KPNA3, BRIP1, CHD3, INO80D, FEZ2, MELTF, SETD2, WDR1, LARGE1, GALK2, PAK4, LIN54, DDRGK1,
MAP3K1, ASXL1, CAMKMT, SET, PKM, DNAJC22, PLEKHA7, GPC6, XRCC6, PDS5B, ALDH1A1, MICAL3, NIPSNAP1, BCL9L, DYNC2H1, FANCI, LMF2, SCRN1, PURA, PAXBP1, LHFPL2, NCBP1, TRAM1, TRPC1, SPTLC2,
NFIB, ATG10, KPNA6, PABPC1, EIF4G1, TICRR, SNRPB, COL5A2, RPS8, RNF43, CIAPIN1, GLG1, TPD52L2, HNRNPUL1, FBXL17, TSEN2, PRC1, SERPINB1, MSL2, NF2, BRCA1, TMEM120B, ECT2, SLC35F3, ACTN4,
KIAA0753, ITPR2, TOR1AIP2, RPL39, LRP5, TOP2A, ABCC1, ZNF618, NRCAM, AVEN, ZNF532, RNASE12, PLCE1, PTGS2, EIF4G3, KRT18, TLN1, DPP9, SUCLA2, OSBPL10, LRIG3, AAK1, ECHS1, IL6ST, TNKS,
NTRK3, HJURP, PTPN12, GPBP1, GALNT14, ZNF251, INTS2, KAT6A, MACROD1, AIFM1, PCNX1, KIF5B, CCDC6, KANK1, MYO10, SLC15A4, WAPL, MYO6, NDUFS1, NCAPD2, TYW1B, SLC27A4, CENPP, ABTB3, TAX1BP1,
OSBPL8, SCD, SHARPIN, FADS2, SLC7A11, SMARCC2, SPAST, HERC4, CTSD, MGMT, BIRC5, UBL4A, NUP160, MKI67, SH3PXD2A, RNF111, CHAF1A, DHX29, ANXA4, EIF2AK2, KRIT1, ZNF586, SIAH1, CAVIN1, DIDO1,
LDLR, HSPH1, RPS5, ABCC2, LPP, ALDH3B1, ATP5MC1, CALR, ANKS3, KIAA1958, YWHAB, ERC1, TTBK2, CD44, DIAPH1, SOS1, CLASP2, NUP62, IRAK1, RANBP9, XIAP, PRKCA, CEMIP2, CEP295, TNS3,
MAP2K6, MAP3K9, CD151, AKR1C1, ATE1, DDX10, SANBR, TUBD1, DYNC1LI2, PFN1, PDE6D, NBPF15, MARK3, MPZL1, TNPO3, CBX5, EGFR, AKR1B1, ARHGEF7, KIF18B, ASCC1, CHST11, UGDH, SLC25A13, PRRC2C,
EXOC4, GLI2, CAPRIN1, PTPN11, FANCA, ARHGAP18, STIM1, ARFGEF2, CCT7, PLOD1, PIP5K1A, RAD9A, RAB33B, NCOA4, CYRIB, MTDH, GPD2, PPM1H, TFG, R3HDM2, MLLT10, MAP4, HSP90AA1, RPL5, EDN1,
IQGAP1, NAE1, SUCO, DNM2, TONSL, TRAPPC9, ANKRD13C, NAPEPLD, FYB1, COL26A1, ACTG1, BAG3, HUWE1, HADHA, INSR, WWP1, EFNA5, ZHX3, RPL4, H2AC6, PRKD2, LRCH3, ANXA3, SLC19A1, PRPF40A,
IGF2BP3, MOCOS, STK4, CENPE, WWTR1, PLOD2, SLC6A6, EVA1C, HSPB1, URI1, TNFRSF1A, MRFAP1, ITGB3BP, TMPO, SPIDR, OSBPL3, ERMP1, RFWD3, RPS23, CNTLN, DPY19L1, CINP, SDAD1, CYFIP1, ANKRD11,
GPR39, KIF11, CKAP4, UBE2E2, KANTR, SCAF1, TUBA1B, RFX7, SH3PXD2B, DLG1, BARD1, KRT8, MAML3, DEGS1, TPX2, MBNL1, DPYSL2, SLC20A2, FRK, HEATR5A, RPL28, NF1, PYGB, FKBP2, PHLDB3,
NT5C3A, COMMD10, ST3GAL1, PRKD1, LEPROT, EIF3I, GPR135, ACTN1, LRIF1, P3H4, CEACAM6, SLTM, ZNF704, WBP11, ELOVL1, TSPAN4, NUMB, RLF, TUFM, MBOAT2, SLA2, FTL, TCERG1, BSG, PRKRIP1,
METAP2, BCAS3, CFDP1, STAG2, SLC35B4, YWHAG, KDM3B, ERCC3, KIF14, CALM1, VCL, DCBLD2, IFT54, MAP7, ATF7IP2, SPC25, ZDHHC5, CTDSPL, MUSK, SDC1, UBE3D, GALNT1, AKIRIN1, USP34, KNTC1,
UBE2G2, ATXN2, TAF3, SMC1A, VDAC1, COA1, CCDC88A, PCDH9, MEIS2, DIPK2A, CPNE4, HSPA5, EIF1, ENAH, PDZD8, WDR33, RNF213, PARD3, FAM168A, CKAP5, CSTPP1, ANLN, RABGAP1, MSH3, PACSIN2,
BMPR1A, MBTD1, PHACTR2, MYO1E, FLNB, NFATC3, NEK6, LAMC1, ANKFY1, PMS1, PACS1, MYOF, KMT2C, TUBB, NDST1, AP2M1, KCMF1, ULK4, POU2F1, UEVLD, MACROH2A1, MAPK14, IFT81, CHD6, GNB1

Down-regulated or lower (500):
ABCC3, ABCC4, ABL1, ACACA, ACBD5, ACYP2, ADCY8, ADD3, ADGRA3, ADGRG6, AFDN, AGAP1, AGPS, AHNAK2, AKAP12, AKAP13, AKAP9, AKT2, AKT3, ALDH3A2, AMBRA1, ANK3, ANKRD27, AOPEP, AP1G1,
APTX, ARFGEF3, ARHGAP21, ARHGAP24, ARHGAP26, ARHGAP5, ARHGEF2, ARHGEF28, ARL15, ARL4C, ARMC9, ASAP1, ASCC3, ASH1L, ASPH, ATOSA, ATP1B1, ATP2A2, ATP6V0A1, ATRX, ATXN1, ATXN7L1, AUTS2, AVL9, B4GALT1,
BAIAP2L1, BBX, BCAP31, BIRC6, BLTP2, BLTP3B, BMPR1B, BRD4, BRI3BP, BTAF1, C5, CA12, CACNA1D, CACNA2D1, CACNG8, CALU, CAMK2N1, CANX, CARMIL1, CATSPERB, CCDC57, CCDC91, CCND1, CCNYL1, CD46,
CD55, CDC42BPB, CDC50A, CDK8, CEACAM1, CEP192, CERS6, CHD1L, CHKA, CLINT1, CLU, CNNM1, CNTNAP3, CNTNAP3B, COL27A1, COL4A5, COL4A6, COMMD1, COX5A, CP, CPEB3, CPT1A, CREBBP, CRIM1, CSGALNACT1,
CTBP2, CTPS1, CUL5, CYB5B, CYP20A1, D2HGDH, DAPK1, DCBLD1, DCDC2, DHX57, DIP2B, DNAJB14, DNAJC2, DNMT3A, DOCK5, DPM1, DSTN, DTNB, DYNC1H1, EDEM3, EEF2, EHBP1, EIF3A, EIF3K, EIF4A1,
EIF5B, ELL2, EPB41L5, EPC1, ERBB3, ERRFI1, ETF1, ETNK1, EXOC6, FAF2, FAM107B, FAM135A, FAM177A1, FAR1, FBXO11, FCGBP, FGB, FGD4, FGG, FHIT, FILIP1, FKBP5, FLOT2, FLRT3, FMN1,
FN1, FNBP1L, FNBP4, FNDC3A, FNDC3B, FOSL1, FOXK1, FOXP1, FRS2, FYCO1, GAN, GAPDH, GAREM1, GATAD2B, GBE1, GDNF, GMCL1, GNAQ, GOLGB1, GOLM2, GPCPD1, GPHN, GPRC5A, GRAMD1A, GRN,
GTF2I, GULP1, HACD2, HDGF, HDLBP, HECTD1, HERC1, HIP1, HM13, HNRNPH1, HNRNPK, HNRNPU, HSP90B1, IGF1R, IGSF1, IMMP2L, IMMT, INVS, IPO9, IRS2, ITFG2, ITGA3, ITGB1, ITGB4, ITGB5,
IWS1, JADE1, KHDRBS1, KIF13A, KIF21A, KLC1, KLHL20, KMT5B, KPNA4, KRCC1, KYNU, LAMP2, LARP4B, LARS1, LDLRAD4, LGALS3BP, LIPH, LMAN2, LMNA, LPGAT1, LRP10, LRP6, LRPPRC, LTBR, LUC7L3,
MACF1, MAGI3, MAGT1, MAP3K13, MAPK1IP1L, MAPKAP1, MAST4, MBTPS1, MBTPS2, MCU, MEF2A, MGST1, MISP, MKLN1, MLEC, MMP24, MNAT1, MORF4L1, MPHOSPH9, MPP3, MPRIP, MRPL13, MRRF, MTHFD1, MTHFD1L,
MTUS1, MUC5AC, MUC5B, MVP, MYADM, MYO19, MYO1D, MYO9A, N4BP2L2, NAMPT, NAV3, NBAS, NBEA, NBR1, NCKAP5, NCOA2, NECTIN2, NEDD4, NEO1, NFAT5, NKTR, NPM1, NPRL3, NR3C1, NR4A2,
NRDC, NRG1, NSD2, NUCB1, NUCKS1, NUP155, NUP214, OLA1, OPA3, OPHN1, PAPPA, PARD3B, PARP4, PATJ, PBX1, PCCA, PCED1B, PDE4D, PDE7A, PDE8A, PDIA3, PDIA4, PDK4, PDLIM5, PECR,
PGK1, PHKA2, PHLPP2, PHTF1, PIK3C2B, PIK3C3, PLCB4, PLEKHA6, PLP2, PLS1, PNPT1, POC1B, POGZ, POLR1A, POLR2A, PON2, PPIB, PPP1R12B, PRAG1, PRDX5, PRKAR1A, PRPF8, PSD3, PTBP3, PTGR1,
PTMS, PTPN3, PTPN9, PTPRK, PTPRM, QRICH1, RAB10, RAB1A, RABGAP1L, RACK1, RAD23B, RAI1, RALGAPA2, RAP1B, RAPGEF2, RAPH1, RBFOX3, RBM12B, RBM33, RBM4, RBM6, RC3H2, RHBDD3, RHEB, RHOBTB3,
RHPN2, RIOK3, RNASE1, RNF13, RNF41, RNPS1, RPL15, RPL18, RPL19, RPL27, RPL3, RPL30, RPL37A, RPLP0, RPRD2, RPS11, RPS6KA3, RPS9, RSL24D1, RTTN, SAMD4B, SDCCAG8, SEC31A, SELENOF, SEPTIN6,
SERF2, SEZ6L2, SH3D19, SH3RF1, SHANK2, SIPA1L3, SKIL, SLC16A5, SLC22A3, SLC23A1, SLC30A5, SLC38A1, SLC38A2, SLC38A9, SLC5A11, SLC7A5, SLC9A7, SMAD2, SMAD3, SMAD5, SMC6, SMG7, SMOC1, SMURF1, SMURF2,
SNAP25, SND1, SNRPC, SNX9, SPPL2A, SQSTM1, SREBF2, SRFBP1, SRRM2, SSR2, ST6GAL2, STK39, STRN3, SUPT16H, SYNE1, SYNJ2, SYT17, TANC1, TANK, TAOK1, TASOR2, TBC1D5, TBC1D8, TCEA1, TCF20,
TCF25, TCP11L1, TENT2, TFPI, TGFBI, TGOLN2, THADA, THEM4, THRB, THSD4, TM4SF1, TM7SF3, TM9SF3, TMEM156, TMEM248, TMF1, TMOD3, TMTC2, TNFAIP8, TNRC18, TNRC6A, TNRC6B, TP53, TP63, TPD52,
TPI1, TPM4, TPR, TRA2A, TRIP11, TTC28, TTC39B, TUT4, UBA2, UBC, UBE2G1, UBE4A, UBN1, ULK2, UNC13B, USO1, USP3, USP36, USP53, UTP6, VAV3, VKORC1L1, VPS13A, VPS13D, VPS54,
VWA8, WDHD1, WDR12, WDR26, WDR7, WWOX, XPO1, XPO6, XPOT, YAF2, YAP1, YES1, YWHAE, YY1AP1, ZBTB20, ZC3H3, ZC3HAV1, ZCCHC10, ZFX, ZFYVE16, ZMYM4, ZMYND8, ZNF331, ZNF518A, ZSWIM6
